Organism: Homo sapiens
Source: Harmonizome dataset LINCS L1000 CMAP Signatures of Differentially Expressed Genes for Small Molecules
Set type: small molecule perturbation
Association: gene-small molecule associations by differential expression of gene following small molecule perturbation
Measurement: gene expression by L1000 assay

Increased expression (88):
ABAT, AKR1C1, AKR1C2, ALDH1A1, ALDH3A2, ALOX5, ARMCX1, ARMCX2, ASS1, ATP2B4, BAMBI, BEX4, BST2, C14orf132, C1RL, CCN3, CCNG2, CEBPD, CFI, CHRDL1, CLU, CTSS, CYP4B1, DHCR24, EFEMP1,
ELF3, ELOVL5, EMP2, ENPP4, EPAS1, FDFT1, FGFR2, FRY, GLUL, GULP1, HMGCS1, HOXB2, HPGD, IFI16, IFI44L, IFIH1, IFITM1, KCNMA1, LGALS8, MANSC1, MATN2, MEGF9, MEIS2, N4BP2L1, NAV2,
NEBL, NEFH, OPTN, PEG10, PRUNE2, PTN, RAB11FIP1, RAB31, S100A4, SALL2, SAT1, SCD, SCNN1A, SCPEP1, SELENBP1, SERPINA1, SGCE, SH3BGRL, SLC15A2, SORBS1, SPP1, SQOR, STOM, STON1, SULF1,
SULT1A1, SWAP70, SYBU, TKT, TMEM35A, TMSB15A, TMT1A, TNFSF10, TOX, TPSB2, TRIM2, TUBB2B, USP6NL

Decreased expression (48):
- ADAM12 (ADAM metallopeptidase domain 12)
- BNIP3 (BCL2 interacting protein 3)
- CA12 (carbonic anhydrase 12)
- CCND1 (cyclin D1)
- CCNE2 (cyclin E2)
- CCR7 (C-C motif chemokine receptor 7)
- COL1A1 (collagen type I alpha 1 chain)
- COL6A2 (collagen type VI alpha 2 chain)
- CPVL (carboxypeptidase vitellogenic like)
- CYTH1 (cytohesin 1)
- DSP (desmoplakin)
- ELL2 (elongation factor for RNA polymerase II 2)
- FAP (fibroblast activation protein alpha)
- FN1 (fibronectin 1)
- FOSL1 (FOS like 1, AP-1 transcription factor subunit)
- HES1 (hes family bHLH transcription factor 1)
- HOXC6 (homeobox C6)
- IER3 (immediate early response 3)
- IGHM (immunoglobulin heavy constant mu)
- IGLJ3 (immunoglobulin lambda joining 3)
- IL7R (interleukin 7 receptor)
- IRX5 (iroquois homeobox 5)
- KRT81 (keratin 81)
- MARCKS (myristoylated alanine rich protein kinase C substrate)
- MIR22HG (MIR22 host gene)
- MMP2 (matrix metallopeptidase 2)
- MUC5B (mucin 5B, oligomeric mucus/gel-forming)
- NAV3 (neuron navigator 3)
- PDGFA (platelet derived growth factor subunit A)
- PLOD2 (procollagen-lysine,2-oxoglutarate 5-dioxygenase 2)
- PTX3 (pentraxin 3)
- PYCR1 (pyrroline-5-carboxylate reductase 1)
- RGS4 (regulator of G protein signaling 4)
- RHOBTB3 (Rho related BTB domain containing 3)
- RPP40 (ribonuclease P/MRP subunit p40)
- SEC23A (SEC23 homolog A, COPII component)
- SFRP1 (secreted frizzled related protein 1)
- SNAI2 (snail family transcriptional repressor 2)
- SOX9 (SRY-box transcription factor 9)
- SPAG4 (sperm associated antigen 4)
- ST3GAL5 (ST3 beta-galactoside alpha-2,3-sialyltransferase 5)
- STC1 (stanniocalcin 1)
- SYNJ2 (synaptojanin 2)
- THBS1 (thrombospondin 1)
- TRAF3IP3 (TRAF3 interacting protein 3)
- TRBC1 (T cell receptor beta constant 1)
- UAP1 (UDP-N-acetylglucosamine pyrophosphorylase 1)
- VEGFA (vascular endothelial growth factor A)

Gene list: BRD-K49075727_nintedanib_HA1E_24_h_3.33_um
